Set: BRD-K53326976
Species: Homo sapiens
Database: Harmonizome dataset LINCS L1000 CMAP Chemical Perturbation Consensus Signatures
Set type: small molecule perturbation
Association: gene-small molecule associations by differential expression of gene following small molecule perturbation
Measurement: gene expression by L1000 assay

Increased expression (232):
SSBP2, AASS, KLK1, ATP8A1, PAIP2B, SETD3, TAF4, SLC25A17, ABHD6, CERK, STAT1, RIC8B, SHQ1, PARG, KBTBD11, INTS13, GNA12, NFE2L2, PPP2R5B, ST3GAL5, TUBAL3, EXO1, USP32P2, GLS, USP32,
UBR7, KCTD5, SYNJ2BP, TTC13, TCFL5, CDX2, PPP2R5C, TAS2R9, ZNF197, ZNF234, SLC5A1, KLHL23, CHP2, CENPI, SRRD, KLHL4, PRSS8, FASTKD1, PRKCA, MXRA8, H1-0, PPP1R14D, FER, VCL, AMD1,
HSPA12A, GATA6, IFT27, PAPOLA, TBC1D31, CEP290, ZMIZ1, PCNX4, UGT2A3, BLM, PPARGC1A, SCN4A, BCL11B, SLC28A2, TMEM158, SI, CNGA3, HEATR3, ARSF, TSPAN12, WFS1, CXCR2, CILK1, TSPAN7, SCG5,
PSIP1, ROGDI, ATG2B, NAALAD2, KDELR3, H1-6, IQGAP2, FBXO3, APPL1, DEGS1, GCG, RPL23AP7, UBP1, MLF2, SLC25A13, RPS6KA1, SKIC3, INPP4A, GPR32, CCSER2, PPP2R5D, FKBP1A, HES1, PLIN4, NAA40,
SAMD4A, REG3A, NUDT7, ERBB2, ARMC8, C9orf40, PTPRA, AGAP2, SLC25A37, NOC3L, HIF1A, NPRL2, ATP11B, RAD17, CDADC1, MXRA7, MUC3A, CREB1, COX11, PAX6, BRD7P3, TUBD1, ACE2, TXN2, RBL1,
SCLY, URB2, CD3E, ASMT, ADGRL4, DHRS11, SLC12A1, AKT3, FCGR3B, WWOX, TEK, CYP46A1, NHLRC2, DUSP7, CWH43, GLT8D1, MINDY2, PPY, SEPTIN6, USP48, SPACA1, TNFSF12, WRN, TPCN1, NACA4P,
SPATA6, SLC46A3, HCFC2, GABRR2, KAT2B, FUBP3, PSMC3IP, GREM1, HHLA2, SLC9A2, SLC9A5, PSPH, LDAH, HCRTR1, POLR3G, RAB33B, OTOR, NOX5, SLC35A3, SNX24, RNPS1, SUCLG1, VPS13A, DCLRE1B, APC,
TMEM184B, CYTH4, RNF11, CAPRIN2, ITPKA, CRY1, CRYBG3, RANBP6, GPC5, EFNB2, DRD4, UBR2, LTA4H, YARS2, DNM1L, MTMR9, F2RL1, GIPC2, PCBP3, ISCA1, PTPRD, CREB5, DENND2A, TRAF3IP3, AGAP1,
NAT8B, KIF20B, EPB41L4B, WASF3, PMS1, RNF144A, DNTT, CHRNA5, PPY2P, HOXB13, SEMA3A, CAMKMT, TTC38, NHERF4, PTPN11, SUV39H2, LARS1, CNNM4, ENOX1, WDCP, BMAL1, CHEK2, ACADM, AQP2, GRSF1,
MPHOSPH9, PIK3CD, TRIB2, GPRASP1, TTI1, DACH1, CLPS

Decreased expression (216):
TIMP1, KAT5, SLPI, BCKDHA, SPDEF, SLC9A8, FGGY, SCAF8, NUPR1, RPS8, MMP19, KALRN, ZNF274, HOXB6, FUZ, GABBR2, PERP, DNAAF1, DPP3, IL23A, AKR1C1, C4BPA, PLXNB1, ADAM28, HOXB2,
PTPRU, AKR1C2, RPL3, PDAP1, SPAG7, GABPB1, HLA-DOB, HSD17B3, AZGP1, AIP, HSPB3, HOXB5, KRT5, CYP4F11, TNNC1, MYL2, LARP7, NUDT3, SSTR4, NFKB1, CYP2E1, GJB5, SLC39A6, C3, ANXA4,
SHMT2, DDB2, CCNO, ITGB8, DSG3, CCT6A, ADH7, ZNF460, DHX38, GTF2H4, WDR13, HCFC1, TFR2, RAB27B, SERPINB10, F8, SERPINB5, MXD1, ADIRF, PSMB6, FTH1, HIPK2, ITIH3, CKMT2, AKR1C4,
MYOM1, EMP1, YIPF2, CD63, NINJ1, PSMC3, PIR, F5, ELF1, TMPRSS4, ZNHIT3, TRMO, STATH, SCN10A, NIPAL2, PEA15, TNFRSF9, TRIM13, CD19, SQSTM1, MUC5B, SHANK2, KHDRBS1, BCL2L2, HPX,
LINC03124, ACYP2, PSMB1, ONECUT1, ABT1, KCNE2, F3, KRT15, CYTH2, APOBEC3C, ITIH1, PMF1, PSMB4, LRRC36, MAPK9, ILF2, FOXA1, KRT14, SYNPO2L, F11, PGR, CA5B, ADRM1, CDK5RAP2, TRH,
CLASRP, SMARCA5, PLA2G2D, LAMB3, TKFC, ENO3, DDX43, C5, BRD7, MYOT, MYC, RPS16, TLR2, RBM15B, CTAGE9, SMARCB1, S100A2, COX6A2, RNF32, PDE6G, FBXO40, GOLIM4, POLR3C, PDE4DIP, ALDH3A1,
NNMT, ZNF516, EXOSC7, C14orf93, PSMA1, MPPED1, ABLIM3, TNFSF8, GTF3C5, CPT1A, NNT, RABGGTA, ELF3, NFIX, ZNF701, PEX2, TMED9, MB, CCS, ALCAM, INPPL1, ELP3, ADH1A, MET, UBE2V1,
PSMC6, TINF2, CDK3, IDI2-AS1, TRAF3IP2, GMIP, SCUBE2, C8B, PSMD4, MDM2, SERPINA3, GPN2, DHX8, TUBA3D, PCBD1, SERPINA10, PTHLH, SART1, GML, STEAP3, KRT17, BCL6, SCGB1A1, RPS3, P2RX7,
C8G, PSMB7, WNT5B, CFHR4, UXT, SERPINF2, PRPF19, PAX8, ARHGAP24, RAB27A, KLHL12, NUDC, WFDC2, YJU2, PON1, SNAI2
